Organism: Homo sapiens
Source: Enrichr library LINCS L1000 Chem Pert
Set type: genes differentially expressed after treatment with a drug or compound
Resource: https://clue.io/

Up-regulated or higher (37):
BAZ2A, IVD, HOMER2, REEP5, NOTCH1, CDKN2D, EIF3G, MTCL1, EP400, ANXA2P2, DPT, GPER1, PIGK, MSH6, GNB5, SPP1, GMNN, CLPX, ABL1, TRIM2, AOX1, AKT1, NT5C, PDE4DIP, APOE,
AURKA, CHMP2B, CDS2, KARS1, CD207, CHRDL1, GHR, TAX1BP1, CACNA1D, ARHGAP28, STC1, ADH5

Down-regulated or lower (19):
- MYL9 (myosin light chain 9)
- TGFBR2 (transforming growth factor beta receptor 2)
- CNOT4 (CCR4-NOT transcription complex subunit 4)
- CHRNA5 (cholinergic receptor nicotinic alpha 5 subunit)
- TARBP1 (tRNA guanosine 2 -O-methyltransferase TARBP1)
- EED (embryonic ectoderm development)
- FOLH1 (folate hydrolase 1)
- NREP (neuronal regeneration related protein)
- ADGRE3 (adhesion G protein-coupled receptor E3)
- KIFBP (kinesin family binding protein)
- CCND2 (cyclin D2)
- IQGAP1 (IQ motif containing GTPase activating protein 1)
- ATP6V1D (ATPase H+ transporting V1 subunit D)
- DUSP3 (dual specificity phosphatase 3)
- ZNF862 (zinc finger protein 862)
- WASHC3 (WASH complex subunit 3)
- DPF2 (double PHD fingers 2)
- INTS9 (integrator complex subunit 9)
- P4HA2 (prolyl 4-hydroxylase subunit alpha 2)

Gene set: CPC004 VCAP 24H-perphenazine-10.0
